Organism: Mus musculus (genes given as human orthologs)
Source: ChEA3 benchmark signatures
Content: genes that go up after a single transcription factor is knocked out, knocked down or overexpressed (GEO study)

Genes (273):
ABCA1 ABHD3 ACADSB ACOT1 ACOX2 ACP5 ACSM3 ADAMTS1 ADAMTS15 ADGRF5 ADH1A ADRB2 ALAS1 AMBP ANG ANGPT2 ANKS4B ANXA1 APLP2 AQP5 AQP8 ARRB1 ASB13 ASPA ATF3
ATOSA ATP1B1 ATP6V0D1 AVPR1A BICC1 BLNK BMP4 BTG2 C2 C3 C4BPA CALML4 CBR3 CCDC3 CCL2 CCL20 CCNL1 CCRL2 CD274 CD34 CDC42EP2 CDHR5 CEBPB CELSR1 CFH
CHCHD10 CKMT1A CLEC2D CLRN3 CP CPEB4 CSRNP1 CST3 CST9 CTSH CXCL1 CXCL16 CXCL2 CXCL3 CXCL5 CYP4B1 DEFB1 DEGS2 DHCR7 DHRS3 DMBT1 DPP7 DSEL DSP DUSP1
EGR1 EHF ELF3 EPAS1 ERMP1 ETHE1 FABP1 FAM107A FAM149A FAM234A FBXO32 FGFBP1 FMO2 FOS FOSB FXYD3 GABARAPL1 GAS2 GBP2 GBP3 GC GDA GDF15 GLIS3 GNPTG
GOLT1A GPD1L GPR160 GSTA1 GSTM1 GSTM2 GSTT1 GUCA2A H2BC13 H2BC4 H3C2 H4C2 H4C3 H4C8 HBEGF HCAR2 HMGCS2 HMOX1 HNF4G HPGD HPX HS3ST1 HSD17B14 HSPA1A HSPA1B
IER3 IFNGR2 IL6 INSIG1 IRF1 ISYNA1 JUN JUNB KCNE3 KLF2 KLHL13 KRT4 LBP LGALS2 LGALS9 LRRC26 LTB LYPD8 LYPLAL1 MAFF MAFK MAOB MPTX1 MT1A MTUS1
MUC1 MYH10 MYO15B MYO1A MYO1D MYO6 NADK2 NEU1 NEURL3 NFKBIA NFKBIZ NGF NIPAL1 NR1I3 NR1I4 NTS NUPR1 OPLAH OTOP3 P2RY6 PAQR8 PCCB PDK2 PDZK1IP1 PEPD
PER1 PER2 PGLYRP1 PIGR PIK3R1 PIK3R3 PIP5K1B PKDCC PLD1 PLEKHH1 PLGRKT PLIN4 PLLP PMAIP1 PMP22 POF1B PPFIBP2 PPP1R13B PPP1R14D PPP1R15A PPP1R1B PRKD1 PRR15L PRSS23 PTGER4
PTP4A1 RAB32 RANBP3L RASGEF1B RASL11A RASSF9 RBP2 REL RELB RGS2 RHOU RHPN2 RNASE1 RNASE4 RND2 RORC RTL3 S100G SCIN SEC16B SEMA4A SEMA4G SERPINA9 SESN3 SGPP2
SH2D4A SLC16A9 SLC37A1 SLC40A1 SLC44A3 SLC4A4 SPINT1 SPTSSB ST8SIA4 STARD5 SULT1A1 SULT1C2 SULT1D1P TAPBP TCP11L2 TESK2 TFF2 TFF3 TGM2 THBS1 THSD7A TINAG TLR2 TM4SF5 TMEM229B
TMEM236 TMEM50B TMIGD1 TMPRSS2 TMT1B TNF TNFAIP3 TNFSF9 TNXB TOM1 TPP1 TPPP TPPP3 TTC39A TTR UAP1L1 UGT1A10 VIL1 VNN3P WNK4 YPEL2 ZFP36 ZFP36L1

Experiment: WT1 KO MOUSE GSE15326 CREEDSID GENE 2248 UP
